Gene list: AA-45-SU80_0.1uM
Species: Homo sapiens
Database: Harmonizome dataset NIBR DRUG-seq U2OS MoA Box Gene Expression Profiles
Description: Dose=0.1uM, Phenylpiperazine (Novartis, 7096)
Link: https://pubchem.ncbi.nlm.nih.gov/compound/7096
Set type: drug perturbation
Association: gene-drug perturbation associations by differential expression of gene following drug perturbation
Measurement: gene expression by RNA-seq

Increased expression (3):
- PSMD12 (proteasome 26S subunit, non-ATPase 12)
- HSPB1 (heat shock protein family B (small) member 1)
- LDHB (lactate dehydrogenase B)

Decreased expression (2):
- ATRX (ATRX chromatin remodeler)
- ATP6V1H (ATPase H+ transporting V1 subunit H)
